Organism: Homo sapiens
Source: Harmonizome dataset LINCS L1000 CMAP CRISPR Knockout Consensus Signatures
Set type: gene perturbation
Association: gene-gene associations by differential expression of gene A following perturbation of gene B
Measurement: gene expression by L1000 assay

Increased expression (249):
NFATC3, PRDX2, HOPX, MAP7, CXCL14, FABP4, GNAS, SRSF1, IMPA2, CPE, RAD23B, LUM, PCSK1, ENPP2, GAPDH, ITGA6, OLFM1, EXOC5, DNAJA3, KIF20A, COLEC12, PTCH1, ANKS1B, PSAT1, PGD,
CEACAM6, ADH1B, TMSB15A, RARRES2, HACD3, ID1, CD99, SEPTIN10, RHOBTB3, ESRP1, PTGIS, SELENOP, CCL14, ADGRF5, TIMP3, CHGB, COL15A1, NELL2, CXADR, CCNA2, ATAD2, TMEM230, TACSTD2, EML4, CALD1,
GIMAP4, SRP9, FBLN1, CLDND1, MEX3D, CANX, FSTL1, A2M, AURKB, SET, FAM120A, SLC16A1, LMO3, SPINK5, SPARCL1, LMAN1, TSPAN13, RHOA, TFDP1, MSX1, RAB25, CAPRIN1, TAF9B, GTF2I, LRRN3,
ACTB, SCNN1A, DPYSL3, MMP2, CHN1, BANK1, MFAP4, CAVIN2, AQP3, RRM2, GLO1, EMCN, PCLAF, TOP2A, SCAMP1, S100A7, GCH1, SFTPA2, TXN, ARG2, HBB, CEACAM5, DCTN4, ESRP2, LEF1,
USP34, CYTIP, CASP10, SMCHD1, KIF14, MMP12, CDH5, RGCC, NQO2, TMEM204, AUH, LGALS13, ANOS1, PAFAH1B1, SPTSSA, ASPM, OIP5, GASK1B, CAV1, LMNB1, MARCHF7, UTRN, KRT1, PCMTD2, SPARC,
MRPL42, HSD17B6, GPR171, MSH2, GIMAP6, ASAP1, GALNT12, SMC2, CHKB, NNT, CAPZB, EXPH5, FRZB, NDUFB6, RDX, PPL, NUDT21, F13A1, EZR, SRP72, ASF1B, UNC13B, DSTN, GGH, PSMA1,
SLIT2, SCARB2, SFTPB, TGFBR2, CENPF, LY6D, PBX1, PRELID3B, CDS1, TIMELESS, DNAJC12, HMGB1, DONSON, ABHD17B, EIF4G1, AHCYL1, SEC14L1, NDNF, RGS5, ZDHHC11, FHL1, KPNB1, DHRS11, SORD, EGLN3,
SFTPC, HSPA4, CD93, TRAM1, SIRT3, RANBP1, MELK, CTNNAL1, CRABP2, SGPP1, RASA4, TPX2, GSTA4, DCHS1, MAPK1, NAE1, CEP68, NFYB, UQCRC2, MAN2A1, MECOM, SLC19A1, TNFSF13B, PON3, PBK,
YES1, DKK2, PLS3, PLA2G2A, TBL1XR1, ACYP1, HPGD, PRKDC, STON1, MCM3, HEBP2, MGP, PUM2, ZMYND11, S100A2, SPRR1B, CLCA4, DICER1, RCN2, CPB1, MOB4, COL4A3, CLIP1, CCT5, BIRC5,
DYNLT1, DLAT, CNOT8, ATG5, NDC80, CPA3, TSPAN6, MTA1, RPS6KA5, CARTPT, CAPN7, PCBP2, SRSF4, ANKFY1, APLP2, INPP4A, DLGAP5, ELP1, CAMK2N1, EZH2, NPM1, FZD5, MTARC1, CD53

Decreased expression (249):
CXCL8, HTRA1, TIMM22, LCN2, IPO13, CTSD, PROM1, PTK2B, LTBP2, TNFRSF10B, FTH1, CRYAB, MT1X, RGS4, GSDME, KRT14, ENC1, CDH2, UBE2L6, TNFAIP3, ANPEP, CXCL5, GPR137B, BIK, MAMLD1,
HMOX1, DNAJB1, IER5, PDLIM4, CFB, CCL20, PHACTR1, PENK, CSRP1, SERPINB2, PITX3, GADD45A, TFPI2, PLAUR, VAV3, TSPO, IFI6, VNN1, SPATA20, CYBA, SCG5, NOTCH2NLA, GPRC5B, HERC6, LGALS3,
CYP1B1, HSPH1, PUF60, IGFBP6, SOX9, GPX1, HSPA1A, BCL2A1, ADAMTS1, SNCA, RCAN1, TCN1, RAB29, CSTA, COL9A2, ARHGEF2, PLAAT3, H2BC5, MX1, PHLDA2, XPNPEP1, SOX10, GPX2, ALCAM, REG1A,
CNOT4, SLCO4C1, SH3TC1, AREG, NUPR1, LYN, GALNT1, SCRG1, PDE4DIP, SLC12A2, LTF, SGK1, IGF2BP2, ARMCX6, KLHL21, RARRES1, UGT2B28, DUSP2, EYA2, STC2, ITGB4, YPEL5, CX3CR1, KLK11, VEGFC,
IER3, PTPRD, ARHGAP22, SMURF2, APOC1, TPSAB1, APOD, TSPYL5, NPC2, RRAGD, TNFRSF12A, ITGAV, DOK5, H1-2, CXCL1, JMJD6, EMP3, EFNB2, JUNB, BIN1, ACAN, TIMP4, APOC2, SYNE1, RUNX1,
TM4SF4, KYNU, CA12, ARPC1B, BTG1, LAMC2, CD37, TSLIG3A, CDKN1A, CORO2B, H2BC12, DACT1, TRIM8, FAM107A, KIAA0930, MT1G, PFKFB3, ERCC1, NRCAM, GPNMB, CXCL3, GSPT2, NPAS2, CRP, RALA,
MAPKBP1, BBX, NAV3, MAP1A, LGALS9, MYB, PLK2, FAM171A1, MT1F, RGS2, MFAP3L, UCHL1, VTCN1, TIPARP, CHI3L1, WT1, NOTCH1, MDK, PPIF, SIRPA, SFXN3, NKX3-1, BTK, IKBKE, IGFBP1,
GABRP, RPS27L, AMDHD2, ABCC4, DGKZ, STK26, NGRN, BCL3, MBL2, IFRD1, EEF1D, HAS1, TGFA, DPEP1, CPSF4, SCPEP1, SCAND1, PLEKHB1, GATA6, SULT1C2, SERPINE2, ADD3, LHFPL2, TUFT1, UCP2,
CEBPD, LARP6, ARPC4, PARP12, SRPX, VGLL4, MVP, USP3, ATF3, PPP1R3C, IRX5, IRF7, GGT1, NT5E, DEF8, ARL4C, GRN, SYNM, ZC3H12A, AMIGO2, ZIC1, JUN, HMGCS1, BTG2, NME5,
FOXD1, KLF2, UBA7, EIF4E2, GLA, HP, DGKI, TPST2, GALC, CLCN7, ALDH8A1, TYMP, GLDC, ZNF91, GFUS, TTYH1, ISG20, COBL, SP100, NID2, FPR1, MT1H, DNAJB2, SERPINB8

Set: VSTM5
V-set and transmembrane domain containing 5 (NCBI Entrez Gene Database, 387804)
Link: https://ncbi.nlm.nih.gov/gene/387804
